# LJP005 HT29 24H-dasatinib-0.12

Organism: Homo sapiens
Source: Enrichr library LINCS L1000 Chem Pert
Set type: genes differentially expressed after treatment with a drug or compound
Resource: https://clue.io/

Up-regulated or higher (106):
ALDH5A1, AMACR, AMIGO2, ANXA4, AOC1, ARMCX2, ARMCX3, ASAH1, ASS1, BASP1, BBS1, BTG1, C1orf115, CALML4, CCNG2, CD24, CDK19, CDKN1B, CLIC5, CRIP1, CTSH, DDX3Y, DEFB1, DLD, DNAJB2,
EIF1AY, ERBB2, ERBB3, FAM13A, FAXDC2, FNBP1, FOXO4, FTH1, GOLGA8H, GSDMB, GSN, H2AC25, HNMT, HSPA2, IARS2, IDS, ITM2C, KBTBD11, LEFTY1, LY75, MAGED1, MAGED2, MATN2, MKNK2, MMP7,
MVP, MXI1, NDRG1, NR2F2, OLFM4, OPN3, PDZK1IP1, PHYH, PIK3C2B, PLPP1, PON2, PROM1, PTCH1, PTGDS, PTGER4, PTN, PTPRK, QPRT, RAB40B, RARRES1, RFX5, RNASE1, RPS4Y1, SEL1L3, SEMA3C,
SERINC5, SESN1, SH3BGRL, SH3YL1, SLC2A10, SLC3A1, SLC4A4, SOX4, SPAG4, SPG11, SPINK1, SUCLG2, TARP, TIMP1, TNFSF10, TOX, TOX3, TP53TG1, TPP1, TRIB1, TSC22D3, TSPYL5, TXNIP, UBE3B, USH1C,
VAT1, VPS13C, WDTC1, YPEL5, ZBTB10, ZKSCAN1

Down-regulated or lower (61):
- CDKN2A (cyclin dependent kinase inhibitor 2A)
- EIF2S1 (eukaryotic translation initiation factor 2 subunit alpha)
- DCTN5 (dynactin subunit 5)
- PSME3 (proteasome activator subunit 3)
- FEN1 (flap structure-specific endonuclease 1)
- CDK1 (cyclin dependent kinase 1)
- YWHAE (tyrosine 3-monooxygenase/tryptophan 5-monooxygenase activation protein epsilon)
- SLC29A1 (solute carrier family 29 member 1 (Augustine blood group))
- CENPN (centromere protein N)
- PRMT1 (protein arginine methyltransferase 1)
- MCM10 (minichromosome maintenance 10 replication initiation factor)
- ATAD2 (ATPase family AAA domain containing 2)
- CD59 (CD59 molecule (CD59 blood group))
- PITX1 (paired like homeodomain 1)
- NELL2 (neural EGFL like 2)
- PLA2G2A (phospholipase A2 group IIA)
- CDCA4 (cell division cycle associated 4)
- ODC1 (ornithine decarboxylase 1)
- THBS1 (thrombospondin 1)
- CLIC4 (CLIC family member 4)
- COL6A1 (collagen type VI alpha 1 chain)
- LPL (lipoprotein lipase)
- SLC20A1 (solute carrier family 20 member 1)
- FST (follistatin)
- TSPAN4 (tetraspanin 4)
- CDC6 (cell division cycle 6)
- GINS2 (GINS complex subunit 2)
- SRM (spermidine synthase)
- TMEM158 (transmembrane protein 158)
- CBFB (core-binding factor subunit beta)
- NME1 (NME/NM23 nucleoside diphosphate kinase 1)
- DLGAP5 (DLG associated protein 5)
- EGR1 (early growth response 1)
- POLE2 (DNA polymerase epsilon 2, accessory subunit)
- TFPI2 (tissue factor pathway inhibitor 2)
- CDC25A (cell division cycle 25A)
- PAICS (phosphoribosylaminoimidazole carboxylase and phosphoribosylaminoimidazolesuccinocarboxamide synthase)
- SMAD1 (SMAD family member 1)
- IFRD2 (interferon related developmental regulator 2)
- YKT6 (YKT6 vesicular SNARE protein)
- FOSL1 (FOS like 1, AP-1 transcription factor subunit)
- RFC3 (replication factor C subunit 3)
- ARHGDIA (Rho GDP dissociation inhibitor alpha)
- SNRPB (small nuclear ribonucleoprotein polypeptides B and B1)
- FKBP5 (FKBP prolyl isomerase 5)
- MAL (mal, T cell differentiation protein (MAL blood group))
- EXOSC4 (exosome component 4)
- CTNNAL1 (catenin alpha like 1)
- DHX9 (DExH-box helicase 9)
- CTSZ (cathepsin Z)
- PHLDA1 (pleckstrin homology like domain family A member 1)
- CHEK2 (checkpoint kinase 2)
- NOP16 (NOP16 nucleolar protein)
- EAPP (E2F associated phosphoprotein)
- CCNA2 (cyclin A2)
- PLK1 (polo like kinase 1)
- ATP13A3 (ATPase 13A3)
- CCN1 (cellular communication network factor 1)
- PNO1 (partner of NOB1 homolog)
- GRWD1 (glutamate rich WD repeat containing 1)
- MCL1 (MCL1 apoptosis regulator, BCL2 family member)
